Organism: Homo sapiens
Source: DSigDB
Evidence: expression signature from Connectivity Map microarrays

Down in HL60 cells (1):
LINC00273

Down in PC3 cells (1):
ATM

Compound: iproniazid
